Organism: Homo sapiens
Source: CM4AI KOLF21J CRISPRi Gene Perturbation Atlas, Harmonizome

Up-regulated genes (301):
UBR4, NDUFS5, OR2A42, WDR24, ZC2HC1C, ACSF2, MAB21L3, CARD6, LIN37, C10orf105, HTR4, PM20D1, PARP9, RPLP2, ATP5MGL, PHKG2, RAP1GAP2, SLC28A1, ZNF24, CIB2, RIIAD1, EXOC1L, PGBD4, ZNF233, FES,
NSUN3, ADAM12, GEMIN4, PANO1, ZFR2, SIX3, RPL29, KCNJ12, HRCT1, FKBP6, ELAPOR2, STAT6, CFAP126, HTR2B, DEFB134, HIVEP2, FIRRM, EYA2, CCDC74A, CRTAC1, SIGLEC10, TMEM156, IGSF6, FXYD6, ELOVL2,
DLEC1, P2RY8, GNB1L, C16orf86, RAI2, ZBTB17, IQUB, IPO13, CRTC2, FGF18, ZNF837, DHDH, BMP1, CPSF4L, SOX15, OOEP, SEMA6D, FAH, SGMS2, PGM5, MRPL24, DUSP10, NFATC2, TMEM81, GLDN,
PWWP3B, BCDIN3D, SLC2A12, CPHXL2, MRPS35, ISL1, TFF2, XG, SEC16A, CPNE1, DACT3, NXNL2, GJB4, CDC14A, ZNF365, GLB1L, ANO1, B3GALT4, CHRNB4, CYTIP, PSMB3, RUMY4, SKP1, MAP1LC3B2, PABPC1L2A,
PNMA5, POM121L2, SLC25A42, PSMD12, KCNK9, CPN1, TCEANC, SPATA12, TFAP2E, F11, POTEM, FUCA1, DGAT2, TTC39A, SMKR1, RBPJ, LBP, CAPN11, IL12A, PRPF38B, NBPF19, GJA4, WBP11, SMIM10L2A, ABCA12,
TMC4, PAX9, DORIP1, ZNF107, USP38, FAHD1, PTPN3, KLF5, STX11, PSMC4, HIGD1B, TIFA, XDH, SCG2, H3-7, ZDHHC24, FRMD1, RORC, SPDYE21, IRX5, STAB1, BRINP3, PROC, MGARP, ITGB4,
MSS51, PARP11, DYNAP, PFN4, ZFHX3, LRRC42, LDLRAD2, GPA33, PLCXD3, ELL3, PCDHA2, GNPDA1, ANKRD31, NABP1, POMT2, SLC5A11, ZNF536, TRIM17, C6orf118, CDNF, KCNMA1, LOC124902694, PLAC1, THAP8, ZNF34,
GHRHR, DUSP1, HAVCR2, TP53TG5, DDX54, MMRN2, CAPZA2, VRK2, SSUH2, MYOZ1, ADORA2A, CLU, SPDEF, EPS8L1, FXYD2, ABO, MRPL51, HUS1B, SBDS, MPHOSPH8, KIAA1614, ATP2B2, ZBED6, QARS1, EXOC3L2,
CTAG2, GNGT2, RRAGA, APOH, TBX20, TIGD1, CDHR4, TDRD5, NEURL2, TMEM132D, CTAGE1, METTL27, CERCAM, HRH1, FUT3, GOLGA6L10, CEP15, SLC17A8, SMG5, BLNK, PPP1R14D, BSND, SCD, TCL1A, SMIM47,
INPP1, IL17RE, HTR3A, ZNF541, SPAST, TWSG1, IRX2, CLDND2, SPESP1, HORMAD2, ARC, C19orf85, TRAPPC2L, HSPB2, WDR5B, PAG1, MYH3, ITPRID1, PPP1R36, C1QTNF12, GDPD4, ANKRD7, ZNF446, CRHR2, SV2B,
HPD, OR2A14, LCAT, PCDH20, CFAP206, ANAPC2, AIFM3, NPC2, TRAM1L1, OPRK1, CIST1, ZNF784, NWD1, TICAM1, APOBEC2, ADPRH, SYNE1, LRP4, SMIM28, PROB1, BEGAIN, TLN1, TMEFF2, GPR162, LETM2,
GRB7, PCDHA1, COX6A2, ERFL, HFE, ATP4A, KIF24, AMN, CBX7, BTN3A3, HPCA, JPT1, SPOCD1, MT1M, FXYD5, REEP6, HNRNPH3, ENDOD1, CHRNA9, FAAP20, CD40, ZNF408, RNF31, CRACDL, KCNC2,
BTK

Silenced gene: DCAF1
